Organism: Homo sapiens
Source: CM4AI KOLF21J CRISPRi Gene Perturbation Atlas, Harmonizome

Up-regulated genes (231):
ADAM33 ADRB3 ANKRD34A ANKRD40CL ANKRD52 APBA3 APOBEC3A ARHGAP15 ARHGEF16 ARR3 ASB12 ASIC3 AVPR1B AXDND1 BDKRB1 BTF3 C13orf46 C16orf90 C19orf33 C20orf204 C2CD4B CABP5 CABP7 CAMK2B CCDC102B
CCDC17 CCDC198 CCDC9B CCL17 CCL5 CCR3 CCR4 CCR8 CD14 CDHR5 CELA3A CERKL CFAP45 CFAP73 CFAP77 CFAP97D1 CIRBP CNRIP1 COQ8B CPNE9 CPZ CREBRF CRH CRYGC CRYGN
CSMD3 CSTF1 CTAGE1 DCTN4 DEFB107B DLK1 DMKN DMRTC1 DUSP26 EFHD2 ELOVL7 ERI1 ESPNL F2RL3 FAM131B FAM135B FAM163A FAM216B FAM228A FBXO33 FGF6 FKBP1C FNDC7 FRK FZD3
GAD2 GATA1 GCKR GJA1 GJA4 GMFB GPR84 GRAP2 GRM2 GSTM5 GTF2H3 HKDC1 HNF4A HOXC4 HOXD3 HRCT1 HSD11B1 HTD2 HTR6 ICAM2 IDO2 IER5L IFT122 IL22RA1 IL27RA
IZUMO4 JUNB KAT6A KCNK15 KCNT1 KLF1 KLK12 KLK5 LCT LGALS9C LGR5 LHX2 LMX1B LOC124906892 LPA LRRC24 LRRC31 LRRC74A MAPK8IP2 MAS1 MIA MLKL MMP20 MYBPHL NANOS2
NBDY NEK4 NFIX NLRP1 NNMT NOTUM NR1H4 NR1I3 NRROS NT5C1A OCM OCSTAMP OR10J1 OR4F17 OR52E5 OR52I2 OS9 OTUD6A PADI3 PAQR5 PAX8 PCDHB7 PCDHGA1 PCDHGA2 PCDHGA3
PCDHGB2 PCK1 PCSK1N PFN2 PKDREJ PLA1A PLAAT2 PMP2 PNMA6A PRAM1 PRDM12 PRELP PRH2 PRRX1 PRSS54 PSMD9 PSORS1C1 PTGDR2 PVRIG RAB33B RBBP8NL RFXAP RGS8 RHOJ RIPPLY2
RNF182 RNF222 RPE65 RPL38 RPP25L RPS25 RSAD2 RSPO1 SANBR SBNO1 SCN10A SCN2B SELL SF3B2 SH3GLB1 SHCBP1L SHQ1 SIGLEC15 SLC28A3 SLC2A2 SLC2A4RG SLC37A2 SLC4A1 SNRPE SPAG8
SPI1 SPMAP1 STAMBP STAP1 STAT6 STOM TAF4 TEX48 THPO TLR8 TM4SF1 TMED4 TMEM119 TMEM138 TMEM200C TRPM8 TRPV6 TSPAN32 TUBB8 UBE2G1 WARS2 WDR64 WDR87 XKR5 YPEL1
ZNF227 ZNF296 ZNF556 ZNF593OS ZNF597 ZNF704

Silenced gene: SPACA4
